Organism: Rattus norvegicus
Source: PTMsigDB
Category: sites that change under a treatment, curated by PhosphoSitePlus

Proteins with sites that go up (5):
- Mapk1 (mitogen activated protein kinase 1): T183 up; Y185 up; PMID 15634336, 22076135
- Stat3 (signal transducer and activator of transcription 3): Y705 up; PMID 16982424, 15634336, 21320568, 22076135
- Nos3 (nitric oxide synthase 3): S1176 up; PMID 11756337, 15772123, 12835332
- Akt1 (AKT serine/threonine kinase 1): T308 up; PMID 15788447, 12835332, 11756337
- Mapk3 (mitogen activated protein kinase 3): T203 up; Y205 up; PMID 15772123, 15634336, 22076135

Signature: LEPTIN
